Organism: Homo sapiens
Source: Enrichr library RNAseq Automatic GEO Signatures Human
Set type: genes differentially expressed between conditions of a GEO RNA-seq study

Up-regulated or higher (250):
CNTN6 CAMKV BACE2 MREG PEG10 AQP1 ADCYAP1R1 PDP1 CRH ELOVL6 MCTP2 SPP1 PAPSS2 ST8SIA2 HAS3 ATP2B1 DGKD GEM KCNQ3 KDR VSIG8 DCBLD2 NCAM1 ELK3 RFFL
IGFBP3 PLAU PAQR3 GBE1 ECPAS ETS1 NRP1 NPTXR ANPEP DAPL1 STXBP5L WLS OLFML2B CHRDL1 ITGA3 CXCR4 SELENOI TCEAL9 CNTN1 LNX1 HBEGF PTCHD1 KCNE4 ATP2B4 STC1
CHRNA9 RGMB MCHR1 EPB41L4B DNAH11 ANK3 CEMIP2 PDE1C ZNF423 LRATD2 CAMK2A NIBAN1 ADGRL2 TMTC1 B3GNT2 CORO2B HOMER2 LIN28A SCUBE1 VAV3 GAP43 LOX PADI2 PKIB PIRT
RNF112 RASD2 RNF128 AHNAK2 ANTXR2 CNTN2 JPH1 MRAS BACH2 NR3C1 NOS1 SCN4B KIAA0040 HIF1A PDPN LRP8 ADAMTSL1 STEAP3 OSBPL3 GJB2 LCT OGFRL1 RGS5 EPB41L2 CD86
FRMPD3 UBN1 RNF152 HES2 RAPGEF5 ENOX1 OGDHL COL22A1 DIRAS3 IGFBP5 TNS1 NECTIN1 CCND1 FRMD4A PCDH1 DACT1 APLN INSYN2A COL1A2 POU2F3 ZBTB7C EPAS1 CHST15 ADAMTS18 LAMB1
NEDD4 PAK3 STARD4 RASGRP1 TMEM178B RAD51D CACNA1A RGS16 NLGN4X ARHGAP26 EHBP1 CNR1 LYPD6B CPA4 CAMK2N1 PADI3 NFASC AMOTL1 FOXP1 FCRL6 ITGA5 NXPE3 SEL1L3 SERPINE1 BTG1
TAGLN3 TMEM200A SCG2 ALCAM SH2B3 NAV2 ADCY1 DUSP4 NIN SLC35F2 LDB2 ACSL4 STC2 TRABD2B SYT6 TIAM1 VSNL1 PDK1 VASH2 PLCL1 UQCC1 ABTB3 MYH15 PRICKLE2 GRHL3
CPLX2 LIPG PTK2 RGS4 NGFR HK2 SH3PXD2A TCEAL7 RAB3B OLFML3 FRYL GBP3 CHST2 DNER NRP2 TMEM169 SEZ6 MLLT11 CDH6 SRPX HMGA2 INKA2 NT5E TIMP3 ADAMTS4
CCDC80 MEF2C PCK1 OSBP2 NT5DC3 HIVEP3 GFRA1 ARL4C B4GALT5 COQ8A OAF ARHGAP20 RHOU AK4 FBXO32 GALNT15 RASSF8 DENND2A TGFBI PIK3R3 NIPSNAP1 GRB10 CD274 TRH ABR
ACTR3B PCDH19 DNMT3B ZDHHC13 ARAP3 MALT1 DPP4 C1orf226 CBLN1 PDE8B BASP1 MYO1B NAV1 TMEM229B RGS8 TNC SULF2 CD99 KIFAP3 GPR158 RCAN2 ECM1 PRRX1 C8orf34 GABBR1

Down-regulated or lower (250):
RBPMS, SLC47A2, UAP1L1, HLA-DRB4, SOX21, SERPINA3, IGSF11, GABBR2, HLA-DQA1, PLEKHG4B, ANO1, PHLDA1, TINCR, TAFA5, NXPH1, VAT1L, ATP1B2, HLA-DRA, TGFB2, OMG, OTX2, COL11A1, TM4SF18, SPARCL1, HLA-DMA,
CNTNAP3B, CCL2, ARHGAP19, PDIA5, TRAM2, C4B, C1R, ZNF436, FABP7, PLPPR4, ADM, CD9, KLHL29, GREM1, HAS2, TGIF1, ZCCHC24, CD74, MYORG, ADAMTS16, GRIK1, NUPR1, RP1-152L7.5, HR, CITED1,
TIMP4, F2R, TPP1, LRRC3B, PLOD2, AMIGO2, BCHE, HLA-DRB3, HLA-DQB1, GPX3, OLIG1, BBOX1, HS3ST1, HLA-DQA2, CYTH1, TYRO3, EFEMP1, GRIK4, CASTOR3P, ALAD, C1QTNF5, SGK1, ZNF469, CTXND1, QPCT,
TMTC2, NMNAT2, RTN1, BEST3, BCO1, STK17A, TRPM8, EFNA1, GABRB2, SELENOP, COL16A1, ALDH1B1, C11orf96, NXPH3, COBL, CD59, BTN3A3, PMP2, CER1, BTN3A1, AFF3, PPP1R3B, C2orf80, LPL, HLA-E,
SDK1, SLC6A20, ITGB5, HLA-DMB, FGF1, SYNM, POMT2, HOPX, MPC1, HLA-B, CAPN5, CSF1, TMEM255A, ANGPTL1, SEMA4B, RYR3, CCBE1, PRDX1, CIITA, ITGA2, COL8A1, BTN2A2, KCNK10, FERMT2, HLA-DOA,
POSTN, GRIA1, ZFPM2, SEPTIN6, LEF1, HEY1, PCDH8, VCAM1, COL5A2, GNAO1, NKAIN4, STAT2, SMARCA2, TSPAN7, SNCAIP, EPHA3, CSRP2, DLC1, SPRY2, GALNT17, TMEM231, ZFAND6, NID1, ADCY2, PSRC1,
FARP1, FNBP1, PLAAT4, PPP1R14C, MXRA5, GFAP, SAT1, RPE65, SNTB1, FAM168A, SPOCK2, CD38, MFAP3L, RASGRF1, ALOX5, ITPRID2, LAMB2, FGFBP2, PTPRT, SEMA5B, LGALS3, LRP2, APBA1, SLIT2, CRISPLD1,
SOX5, PAQR8, RPS6KA5, HLA-DOB, HLA-DPA1, PROM1, ECI2, LUZP2, GPR137B, ACTN2, IFIT2, TMT1A, PDE2A, SOX9, GPRC5B, KIAA1549L, PCDHGC3, LMO4, XYLT1, DIPK1C, STOX1, A2M, RHPN2, TMEM47, SYTL2,
DMD, HLA-DPB1, SERPING1, NACC2, LPIN2, SMOC1, DOCK4, RNF157, KCNF1, NKD1, TM4SF1, FHL1, SLC1A4, JAM2, CST3, B2M, ADCY9, CDKN2B, MYO1E, AJAP1, FABP5, ITGAV, HLA-C, BMERB1, FJX1,
MGLL, PCDH10, FIBIN, SYT17, HLA-DRB1, SERPINE2, PLXNA2, HS6ST1, TEX2, FOS, WEE1, RAP1GAP2, SPATA13, BMP8B, ABCC6P1, APCDD1, CSPG5, BTN3A2, GSTM2, NOMO2, PTPN9, RND2, HLA-DRB5, IGFBP7, NTM

Gene list: Foxp1 Orchestration Asd-Relevant Pathways GSE62718 1
Study: GSE62718
